# Increased resistance to drug in BxPC-3, Oxaliplatin 2.5 µM

Organism: Homo sapiens
Source: BioGRID ORCS
Library: SAM v1 (Zeomycin) (CRISPRa, activation, SAM (NLS-dCas9-VP64/MS2-p65-HSF1))
Format: Pool, positive selection
Genes scored: 23725
Analysis: Log2 Fold Change (L2FC)
Hit criterion: Score.2 (p-Value) < 0.01
Study: Ramaker RC (2021), PMID 34049503

Activation of the hit gene confers resistance to oxaliplatin in a Bx-PC3 cell background

Hits (1055):
VGLL3, PLXNB2, ACBD3, MED26, CFTR, PTPRC, SF3A3, PLAU, OPRK1, TMEM131L, MKLN1, CAPN10, MAGEB17, AEN, COCH, CLEC19A, UHMK1, FADS2, ZBTB16, AP1M1, TBL1XR1, PPP1R26, RNF24, SULT1A2, RPN1,
OR2AK2, JARID2, HES6, DDX46, GSTA4, COQ10A, LRBA, SIKE1, SPAG1, NR1D2, CEP170B, SRCAP-AS1, CAV1, PKP2, PNMA1, SEMA3E, PPP5D1P, GPR68, LPIN3, DCUN1D4, INKA1, ACAP2, PRKAR2B, PDIA3, SMARCA4,
ATP5IF1, NMT2, ADCY9, DOT1L, FDFT1, KCNG2, INTS9, WFIKKN1, HEXB, TBK1, NSMAF, SLCO5A1, SP3, DKK2, CCT2, ADAMTSL2, KCNMB2, N4BP3, SCARF2, GCK, DAGLB, PRUNE1, SCNN1B, EPB41L5, SULT2B1,
PLEKHG5, UPP1, SH3BP5, PSMC3IP, MS4A4A, OTUD7B, LMAN2, SLC22A9, LHX4, ZNF22-AS1, CCDC34, NAA11, KCNIP3, TAF7L, ADAMTS7, RPL7A, LEAP2, CA4, TIAM1, KDM4C, NDUFS1, LMBR1, WIPF3, ATP1A1, BCAP31,
CT83, SLC25A5, TBC1D2B, DIPK2A, PAK1, TIMCC, COPG2, TSGA13, ETS2, OR2B2, HPCAL1, RXRB, FXYD1, CLMN, ARHGEF9, SHCBP1L, PI4KA, SLC16A11, NUDT3, HSF5, SPMIP6, MAVS, PGM1, TRIM15, NKAIN2,
CDH23, ZSCAN12, ADARB1, TCTA, BTBD7, SMPD3, COPS3, FGF13, ZNF772, IRX5, NFIC, KRT83, CTSZ, GPN1, MRPS2, ABCD1, PTGFRN, RRP9, RNF20, KCNK2, NCF4, MAST4, RIN2, MNT, NHERF2,
TRPC5, RFTN1, RPS3, SMG1, SLC52A2, TCAIM, RPS4X, B3GNT9, TOR3A, MYO6, MID1IP1, ACTR6, FOXP1, RIMS4, RBMX, PLEKHG6, JDP2, VANGL1, AURKAIP1, PAQR9, SRPX, LIG1, DLX4, RAB6B, MYL3,
DLX2, ABR, S100A1, CNR2, TAS1R3, CITED2, MAP7D2, RHOH, RASGRP2, TAS2R13, UBTD1, TPBG, SHISA5, ZBTB45, SLC22A12, HTR4, ADGRG5, ATP2A1, SLC12A6, ZBTB20, LRIF1, USP53, HNRNPA3, EXOC3-AS1, CIDEA,
ITGB1, UCN3, CLDN8, FSD1, KLF16, HDDC3, SLC25A25, DLG5, CLDN11, IQCC, SOX7, UBE2I, NDUFS4, CLEC7A, ANGPT4, CD2BP2, NUDCD1, WFDC6, TMEM168, NETO1, SIM2, COL9A1, IREB2, IRF2BP2, CELF3,
DGKI, CCSER1, DSG2, TPD52, PENK, SPATA31A1, SET, DTX4, MISO1, SCML4, TSEN34, MOSMO, SPRR4, EPHX1, OR8H3, PPM1F, CMSS1, MAN1B1, PLCH2, KPRP, SYNPR, TBC1D8, LARS2, DYRK2, ARHGDIA,
DYDC1, FXYD6, ZNF114, VAT1L, TATDN3, TMEM63B, ZNF195, SLC16A3, PTGR1, H2BC1, GLMP, ARRB1, ZNF292, JADE3, TG, ADAMTS9, GPT2, IMPA2, PLEC, NFIL3, ESRRG, SP6, SNX30, GPRC5A, QRSL1,
HAND1, RBM28, SENP6, BIRC2, TOP6BL, RHD, STARD3, DNAI7, SKP1, RTBDN, RXFP1, SMIM5, OR12D3, SMARCD2, CD63, NLRP2, ANKRD20A1, PLD2, SZT2, TMEM161A, CALR3, DEFB121, FBXW2, RER1, GLI2,
TRPT1, CPSF4, COL6A1, ABAT, GRB10, TTI1, KTN1, BAZ2A, ORC4, AADAT, AGAP6, PCMTD2, ACTR8, RIF1, RNFT1, IPO7, VPS36, BLCAP, TTC7A, MFGE8, TRABD2A, CYRIB, TEX264, SMIM22, SAXO5,
SMAD3, ZC3H13, TRIM4, MDFIC, SOX9, NKD1, GNL3, TECTA, TP53I3, WDR82, CASP14, LMAN2L, TMED3, SUPT5H, NRG1, S100A10, TEDC2, ZNF558, MRE11, SPATA24, HNRNPCL3, TRAPPC2, PRDX1, LAGE3, LDHAL6B,
NR5A2, MAZ, NCOA2, ZSWIM3, RPL17-C18orf32, RABGEF1, MAN2A2, RPL23, CACNB2, ZDHHC5, NCF2, PIN1, UBE2D3, BEAN1, CRTAC1, PPP1R12B, C19orf12, TMSB15B, TRIP6, ARHGEF10L, CYP1A1, ZNF669, STUB1, KLHL1, SYNGR1,
NEURL3, TPI1, UVRAG, MRPS6, AWAT1, FBXW9, RAD51AP2, OR6P1, KCNJ4, BCL3, TMEM43, ACTL6A, MACC1, SAMD3, PRRG3, MAP4K3, WDR26, ONECUT1, THAP6, ERMAP, ADGRB2, SYT8, ZNF580, HOXB6, LYPD5,
PSD2, HMBOX1, VOPP1, NR1D1, CCER1, TRIM34, KRT14, MCM7, FLG2, ACTR10, MLH3, PRRT4, TRIM17, CTDSP2, KLHDC2, ZNF677, SEMA6B, PAICS, SARM1, VGLL4, GPR15, CACNB4, COIL, ALS2, MALL,
GRAMD2A, CDCA8, ZNF821, SMAD2, ERICH6B, FBXL15, MDH1, FLYWCH2, SPAG17, HINT3, TLR1, TUBB6, ITGB1BP1, SPIRE1, IL31RA, CST2, SERPING1, PHKB, BSG, RBBP7, PNPLA6, KAZN, SESN1, PIRT, RUNX1T1,
PRR12, ZNF454, TJP2, DNAAF10, PHACTR4, HAUS8, PSMD8, SMIM8, NCDN, ING1, JMJD1C, SUMO4, ASTL, ZRANB1, PDZD11, NREP, DEFB113, PCDH8, HMGXB4, BTG1, COX4I2, MAGEA11, VPS26C, OPTC, ZNF644,
ALKBH4, ZBTB14, KCNJ5-AS1, LPAR6, CSNK1G1, LARP7, MAL, TPGS2, SPAG9, PSKH1, HIPK2, ATP7B, ASCL2, NCAPH, DNAJB5, GMEB2, PISD, ECHS1, PDCD2L, ATOH8, SEC11C, DEFB108B, TEX26, RNF128, ADCY6,
TMEM151B, BAIAP2, C20orf141, CD5, UBL4B, ZFC3H1, TAMALIN, SLC25A24, PPM1K, DMRTB1, S1PR5, LYPD3, HNRNPH2, RUBCN, DZANK1, CREB5, PLPP4, SAFB, MACROH2A1, JADE1, PRKACB, FAM20C, FAM89A, PGAM4, ZSWIM1,
WIPI2, RERE, SIGLEC10-AS1, FAM25A, ASB11, TAS2R16, SH3BP1, OR13A1, CLEC11A, TCF19, OR10P1, CYP1A2, CNOT2, LHFPL2, MYT1, OR51I2, CAAP1, TMEM127, CREBL2, RAPGEF1, MCL1, BYSL, TLK2, PTX3, SLC25A13,
ETNK2, HNRNPAB, GLYR1, TCF3, NXPE3, C19orf38, SRD5A2, NHLH1, H1-1, BCORL1, OR51B4, KCTD7, ANKRD10, C22orf42, GK, CTDSPL2, TAS2R3, CMTM8, CENPP, NCKAP5L, CDKN2A, SETD6, CCNT2, PSMA3, STK32B,
PNPLA1, UHRF1, CCDC154, CREB3L1, MAPRE2, LCN6, FARP1, KCNA3, TCEAL6, TGFB1, RASGRF1, HK3, CNTNAP1, PHOSPHO2, DMRTA2, RMDN3, SLC4A3, SLC16A9, MROH5, FAM133B, NRARP, COL11A2, PAG1, ISOC1, APOA2,
C1orf210, PIGP, ZNF652, ABCG8, POLR2I, CCKAR, LRP1B, DGKH, POU2AF1, BTBD16, KLK6, LYZL6, PRPSAP2, SGO2, APC, PCDHGA7, TRNP1, SUN5, GLDN, ADARB2, KCTD1, DDX28, EMCN, TMT1B, SLITRK5,
NOP9, TMIGD3, LINC00649, ASPDH, PTGES2, IL1R2, LGR5, PPIC, GPATCH8, TLK1, NCAM1, G6PC3, ZEB1, OR2W1-AS1, HARS2, RBP2, CNTN1, CEACAM4, NADK2, GABARAP, ZNF391, TOP1MT, SLCO4C1, SYK, MAMDC2,
SPINK7, AKR1C1, KCNJ8, ZNF395, ABHD16A, MAOB, RBM24, METTL27, CRHR2, DNAJB12, FRMPD2, PHLDB1, ZNF518B, TFG, HIF3A, PROSER1, LZTR1, DPYSL5, CREM, NUP93, ZWILCH, CASK, EVA1A, LINC02875, TAOK1,
CUX2, TUBA1B, GPR22, DNM1L, MFHAS1, ORC6, HR, RIPOR1, PRM1, JUN, CLDN10, CYP21A2, OR4D11, GJB1, CAMK2B, RASGRP3, TIA1, SOX18, PYCARD, MCM3AP, NSF, KCNJ12, COA4, PPP1R36, RMC1,
UCHL5, AMD1, MAP7D3, FGF8, POLR1G, GBP2, BCAT1, PLEKHH2, SPCS1, TBC1D1, SCO2, PCDHB10, ENOX1, KCNC4, LIPH, ERCC5, RNF146, OTOP2, SLC29A4, DUSP4, TIMM9, MTHFSD, FCRLA, BMP15, PLCG1,
FZD1, CXorf38, MEIS2, EXO5, NPAS2, OR6M1, FAM110A, LCN15, MYL12B, OR4C45, RBBP5, PCSK7, RPA2, LINC02873, FES, PCDHA1, NDNF, OLFML2B, ZIC4, TMEM200A, DDIT4L, PHF7, FZD6, FAM180B, OR11L1,
EXTL1, KRTAP4-9, PGAP1, PPP3R1, ZNF174, CDHR5, SLAIN1, RPS27A, ENOSF1, LRRC69, FAM135A, TUBA3C, ASAP3, TCERG1L, ADNP, PCDHA6, MEST, PMF1-BGLAP, PCTP, RMND1, STARD10, PAQR3, CD164, OPCML, ITGA1,
SBNO2, SLC24A1, POFUT2, TTI2, LNPEP, EIF3M, MAP1LC3C, SLC2A7, SH3YL1, TSKU, DYNLRB1, SIRPD, TRIAP1, IFT43, OGFOD1, RAB26, CNTN3, SGK3, CCNH, SEC62, PIGN, TIMM17B, SYT14, ADIPOR2, ALDOA,
TAS2R7, SYP, CBX1, TNFAIP1, TBXT, GINS2, VAMP8, MUC7, C1orf146, ZNF48, DOP1A, PASD1, SIRT6, DAZL, POM121C, DCLK1, GDF2, STARD9, SLC7A2, PILRA, AQP12A, ALPK1, CSGALNACT1, GPSM1, CCDC9B,
LMOD2, ADCK5, RPL15, RAB39A, GRINA, MYH8, TCF12, CLCN3, MAGEA4, TTLL1, TMEM106A, DPYSL2, ARSF, PTCH1, MAT2A, FCN2, CNR1, EYA2, USP17L4, ZFAND6, BDKRB2, MTFR1L, PDP2, PPARG, CEPT1,
ITGB1BP2, NDUFB11, CASQ1, NUS1, CAPN2, PGBD5, PGM3, CDRT15, ZFP41, MED4, IL5RA, SPATA3, TSEN15, ZCCHC24, FBXO44, FUNDC2, CTNNB1, PORCN, FBLN1, CD226, SLC38A10, GPC5, FSTL5, ACBD4, FGFBP1,
REPIN1, GTPBP3, PHF21A, SARDH, PTK2B, CXCL13, DDX5, TGIF1, TFEB, MSH5, ZFYVE9, ZDHHC12, TAF9B, MRI1, WDR91, LYLDT1, NR2F2, ZNF497, ETAA1, SH2D4B, OR52L1, PRSS48, PRICKLE4, GSTO1, PRDM4,
KCNJ11, GLB1, ZNF852, FN3K, FAIM2, ST3GAL4, BHLHA9, PRRT2, USO1, WNT9A, ZNF737, CIMIP2B, IFI27L1, PRRC2C, EML6, DISP2, RAD9B, EHF, KCNE5, DYNLT1, RNF138, DNAJC30, FBXL20, CTSE, CDK5RAP3,
CDKN2AIP, OR51M1, KCTD5, UTS2R, CYP4F8, FBXO9, DICER1, NEO1, DOK3, GATA3, PIGR, PPP1CC, P2RY6, MEGF8, COQ7, PROKR2, PDXDC1, GMNN, NR3C2, KRT18, PIGX, MCRS1, GIT1, DIABLO, CXCL9,
ABITRAM, USP15, PGAP2, TAFA4, CAMK2N1, PTPN3, PTP4A2, AKT1S1, CUX1, NBPF3, FOLH1B, CAPZA2, ACTG1, ADAM7, ADM2, MKRN2OS, EBF3, GBP3, PRM2, MED29, FRMD5, C10orf88, UBA52, RGS11, C1orf198,
WDR31, SKAP1, FNDC3B, CERS5, NAP1L3, RFWD3, ZFP14, CCDC22, CYLC2, BRD9, NUP50, OR8S1, BIN2, ART4, TWSG1, ADPRH, TEX2, S100A3, CLUH, ODAD1, PHF19, PREX2, FBXW7, CD82, TAFA1,
NT5C3A, STAM, DTWD2, KCNQ4, ACIN1, ZBBX, PROX1, RNF149, IFNA1, PODNL1, LRRC28, STRAP, PARVG, GMFB, USP34, ZNF200, BEND5, PLD4, PCDHAC1, SMIM12, SP110, SCOC, NFX1, CACNA1C, GJC2,
SPRED1, RASAL3, DUSP1, ERCC1, LIG4, TMEM165, ANKRD42, UBN2, COPG1, NOD2, NACA, GSDMD, FBXO32, GAP43, GLIPR1L2, ZNF600, NEU4, ABHD17C, ZNF579, RC3H1, ZDHHC8, OR4M2, COA3, MAP4K4, MEIG1,
ADAMTSL3, MPL, HDAC9, TMEM191B, MEIOC

Cells: BxPC-3 (Pancreatic Adenocarcinoma Cell Line)
Setup: Drug Exposure, 14 Days, Oxaliplatin 2.5 µM
Phenotype: response to chemicals
